Perindopril (erbumine)_MIA PaCa-2
Homo sapiens, Harmonizome dataset Tahoe Therapeutics Tahoe 100M Perturbation Atlas

Perindopril (erbumine) perturbation in MIA PaCa-2 cell line (Tahoe Therapeutics)

Set type: drug perturbation
Association: gene-drug perturbation associations by differential expression of gene following drug perturbation
Measurement: gene expression by RNA-seq

Increased expression (100):
- DST (dystonin)
- GPRC5A (G protein-coupled receptor class C group 5 member A)
- NPM1 (nucleophosmin 1)
- LDHA (lactate dehydrogenase A)
- HSP90AB1 (heat shock protein 90 alpha family class B member 1)
- ERRFI1 (ERBB receptor feedback inhibitor 1)
- FNIP1 (folliculin interacting protein 1)
- HDAC9 (histone deacetylase 9)
- ENO1 (enolase 1)
- GBE1 (1,4-alpha-glucan branching enzyme 1)
- PABPC1 (poly(A) binding protein cytoplasmic 1)
- PTMA (prothymosin alpha)
- DLG1 (discs large MAGUK scaffold protein 1)
- EEF2 (eukaryotic translation elongation factor 2)
- HNRNPU (heterogeneous nuclear ribonucleoprotein U)
- IMMP2L (inner mitochondrial membrane peptidase subunit 2)
- YEATS2 (YEATS domain containing 2)
- DYNC1H1 (dynein cytoplasmic 1 heavy chain 1)
- BIRC2 (baculoviral IAP repeat containing 2)
- MYOF (myoferlin)
- KTN1 (kinectin 1)
- EREG (epiregulin)
- PLK2 (polo like kinase 2)
- PCBP2 (poly(rC) binding protein 2)
- ZNF292 (zinc finger protein 292)
- KMT2C (lysine methyltransferase 2C)
- DPYD (dihydropyrimidine dehydrogenase)
- MACF1 (microtubule actin crosslinking factor 1)
- DNAJC5 (DnaJ heat shock protein family (Hsp40) member C5)
- CENPF (centromere protein F)
- SLK (STE20 like kinase)
- MBNL2 (muscleblind like splicing regulator 2)
- EXOC4 (exocyst complex component 4)
- TP63 (tumor protein p63)
- TSC22D1 (TSC22 domain family member 1)
- ANXA1 (annexin A1)
- XPO1 (exportin 1)
- MAP4 (microtubule associated protein 4)
- PTK2 (protein tyrosine kinase 2)
- SMG1 (SMG1 nonsense mediated mRNA decay associated PI3K related kinase)
- TRIO (trio Rho guanine nucleotide exchange factor)
- PUM2 (pumilio RNA binding family member 2)
- NUCKS1 (nuclear casein kinase and cyclin dependent kinase substrate 1)
- ADAM10 (ADAM metallopeptidase domain 10)
- P4HA1 (prolyl 4-hydroxylase subunit alpha 1)
- HSP90AA1 (heat shock protein 90 alpha family class A member 1)
- FMNL2 (formin like 2)
- UACA (uveal autoantigen with coiled-coil domains and ankyrin repeats)
- SBF2 (SET binding factor 2)
- BNIP3L (BCL2 interacting protein 3 like)
- SPAG9 (sperm associated antigen 9)
- PIAS2 (protein inhibitor of activated STAT 2)
- HSP90B1 (heat shock protein 90 beta family member 1)
- MLLT10 (MLLT10 histone lysine methyltransferase DOT1L cofactor)
- GOLGA4 (golgin A4)
- EGFR (epidermal growth factor receptor)
- APLP2 (amyloid beta precursor like protein 2)
- TNS3 (tensin 3)
- SFPQ (splicing factor proline and glutamine rich)
- SET (SET nuclear proto-oncogene)
- CSMD3 (CUB and Sushi multiple domains 3)
- CADM2 (cell adhesion molecule 2)
- CDK19 (cyclin dependent kinase 19)
- TOP2A (DNA topoisomerase II alpha)
- CKAP5 (cytoskeleton associated protein 5)
- PAPOLA (poly(A) polymerase alpha)
- NFAT5 (nuclear factor of activated T cells 5)
- PRKDC (protein kinase, DNA-activated, catalytic subunit)
- FXR1 (FMR1 autosomal homolog 1)
- PHC3 (polyhomeotic homolog 3)
- SYNE2 (spectrin repeat containing nuclear envelope protein 2)
- KDM3A (lysine demethylase 3A)
- LYST (lysosomal trafficking regulator)
- ESYT2 (extended synaptotagmin 2)
- PODXL (podocalyxin like)
- ANKRD36 (ankyrin repeat domain 36)
- AGAP1 (ArfGAP with GTPase domain, ankyrin repeat and PH domain 1)
- PRELID2 (PRELI domain containing 2)
- RBM39 (RNA binding motif protein 39)
- EEF1A1 (eukaryotic translation elongation factor 1 alpha 1)
- GNGT1 (G protein subunit gamma transducin 1)
- ATRX (ATRX chromatin remodeler)
- CNOT1 (CCR4-NOT transcription complex subunit 1)
- ANLN (anillin, actin binding protein)
- STAG2 (STAG2 cohesin complex component)
- KCNMA1 (potassium calcium-activated channel subfamily M alpha 1)
- KDM2A (lysine demethylase 2A)
- TPM3 (tropomyosin 3)
- OGT (O-linked N-acetylglucosamine (GlcNAc) transferase)
- CALM2 (calmodulin 2)
- RAD51B (RAD51 paralog B)
- RPS4X (ribosomal protein S4 X-linked)
- DOCK11 (dedicator of cytokinesis 11)
- WNK1 (WNK lysine deficient protein kinase 1)
- ANKRD11 (ankyrin repeat domain 11)
- EIF2AK2 (eukaryotic translation initiation factor 2 alpha kinase 2)
- ZNF148 (zinc finger protein 148)
- IQGAP1 (IQ motif containing GTPase activating protein 1)
- PRRC2C (proline rich coiled-coil 2C)
- SBNO1 (strawberry notch homolog 1)

Decreased expression (100):
TMSB10, MT2A, LOC112694756, GAPDH, TXNRD1, EGR1, TM4SF1, ACTG1, HSPA5, TPT1, MT1X, SMURF2, SERPINB9, WARS1, SLC4A7, WWTR1, RASSF8, TMSB4X, RPL35A, SPRY4, ITGB1, RABGEF1, GCLM, RPLP1, ARHGAP5,
CMIP, HLA-B, HMGA1, NFE2L2, CXCL8, ERCC1, PDE10A, SPRED2, TMEM41B, NT5E, GNB1, PTPN12, EIF4A1, DNTTIP1, RGS4, RPS6KA3, NIBAN2, LOC102724023, PHLDB2, TNFRSF6B, PSD3, SERPINB1, THSD4, ACTN1, RPL38,
MYL12A, CD44, SGMS2, NEK10, RPL23, UPP1, BMERB1, ARF1, CAPN2, RPL4, RPL34, SLC38A1, ERCC6L2, ZNF267, RPL28, HOMER1, PLSCR1, CDCP1, OSMR, ARMC9, PYGB, RPS24, B4GALT5, JUN, SLC38A2,
PYGL, FERMT1, CCDC190, FHL2, SP100, HELZ2, RPS20, VDAC1, PRNP, SENP5, HPCAL1, ZEB1, RPS28, TFPI, PHLDA1, NPAS2, CFLAR, RPL36A, ZBTB38, SEMA4B, RAP2B, PMP22, STK17A, NSUN6, RASA2
